Gene set: CPC004 HCC515 6H-terfenadine-10.0
Species: Homo sapiens
Database: Enrichr library LINCS L1000 Chem Pert
Set type: genes differentially expressed after treatment with a drug or compound
Resource: https://clue.io/

Up-regulated or higher (55):
- ACOX1 (acyl-CoA oxidase 1)
- ALDH7A1 (aldehyde dehydrogenase 7 family member A1)
- BBIP1 (BBSome interacting protein 1)
- BRD3OS (BRD3 opposite strand)
- BTF3P11 (basic transcription factor 3 pseudogene 11)
- C2orf68 (chromosome 2 open reading frame 68)
- CACNA1I (calcium voltage-gated channel subunit alpha1 I)
- CALCRL (calcitonin receptor like receptor)
- CAPRIN1 (cell cycle associated protein 1)
- CARHSP1 (calcium regulated heat stable protein 1)
- CBFA2T2 (CBFA2/RUNX1 partner transcriptional co-repressor 2)
- CBLB (Cbl proto-oncogene B)
- CBLL1 (Cbl proto-oncogene like 1)
- CCL25 (C-C motif chemokine ligand 25)
- CDK4 (cyclin dependent kinase 4)
- CHAC1 (ChaC glutathione specific gamma-glutamylcyclotransferase 1)
- CHIC2 (cysteine rich hydrophobic domain 2)
- CHRDL1 (chordin like 1)
- CHRNA2 (cholinergic receptor nicotinic alpha 2 subunit)
- CLCN7 (Cl-/H+ antiporter 7)
- CLTA (clathrin light chain A)
- CRK (CRK proto-oncogene, adaptor protein)
- CYLD (CYLD lysine 63 deubiquitinase)
- DCAF11 (DDB1 and CUL4 associated factor 11)
- DECR2 (2,4-dienoyl-CoA reductase 2)
- DICER1 (dicer 1, ribonuclease III)
- DNMT3L (DNA methyltransferase 3 like)
- DTL (denticleless E3 ubiquitin protein ligase adapter)
- EDA (ectodysplasin A)
- ENTREP3 (endosomal transmembrane epsin interactor 3)
- FLJ42627 (uncharacterized LOC645644)
- GNB5 (G protein subunit beta 5)
- GNL3L (G protein nucleolar 3 like)
- GOLGA2 (golgin A2)
- GRIK1 (glutamate ionotropic receptor kainate type subunit 1)
- HSP90B1 (heat shock protein 90 beta family member 1)
- HSPH1 (heat shock protein family H (Hsp110) member 1)
- HUS1 (HUS1 checkpoint clamp component)
- INF2 (inverted formin 2)
- INTS9 (integrator complex subunit 9)
- KLHL27 (kelch like family member 27)
- KLHL9 (kelch like family member 9)
- MARS1 (methionyl-tRNA synthetase 1)
- MELK (maternal embryonic leucine zipper kinase)
- MLEC (malectin)
- MSX1 (msh homeobox 1)
- NAXD (NAD(P)HX dehydratase)
- NCR1 (natural cytotoxicity triggering receptor 1)
- NOTCH1 (notch receptor 1)
- NPRL3 (NPR3 like, GATOR1 complex subunit)
- POLR2I (RNA polymerase II subunit I)
- PTK2B (protein tyrosine kinase 2 beta)
- TAX1BP1 (Tax1 binding protein 1)
- TRIM13 (tripartite motif containing 13)
- WWOX (WW domain containing oxidoreductase)

Down-regulated or lower (22):
CAPN1, ALG6, COL18A1, IDH1, HESX1, EIF2B3, CREBBP, HDGFL3, PIN1, CDV3, AQP8, IDH2, UTP25, TSPAN4, TNFRSF4, POU4F2, GPAA1, TFDP1, F11R, UBE2L6, APEH, SGF29
